Organism: Homo sapiens
Source: Harmonizome dataset Tahoe Therapeutics Tahoe 100M Perturbation Atlas
Set type: drug perturbation
Association: gene-drug perturbation associations by differential expression of gene following drug perturbation
Measurement: gene expression by RNA-seq

Increased expression (100):
FTH1, DNAJC15, HSP90B1, EGR1, B2M, SPTBN1, LMO7, ERRFI1, FOS, SRRM2, EIF1, ZFP36L1, INTS6, PPP1R15A, MBNL2, BRD2, SFTPA2, ERN1, TOP2A, LRCH1, BCLAF1, VEGFA, ARRDC3, EZR, PCBP2,
CCNL1, MYO1E, COG6, HMGCS1, P4HA1, RBCK1, P4HB, SPAG9, PDXDC1, COPA, MORF4L2, SLC2A1, DUSP10, TSC22D2, SREBF2, CYP3A5, LOC102724023, SRRM1, PHACTR4, CTSB, ATF4, AKAP9, BHLHE40, COG3, GOLGB1,
GOLGA2, HSP90AB1, VMP1, FOSL2, ZNF841, ZFC3H1, CDHR2, DHFR, CIB1, DDIT4, ZFP36, DDIT3, DSPP, CALR, NIPA1, TMF1, ADM, IER2, MYH9, RPL21, TTC3, HNRNPC, RNF149, SIPA1L2, KMT2E,
HNRNPA1, CENPF, FDPS, AKAP13, SUPT5H, CALU, ADIPOR2, WEE1, GOLGA4, CHD3, CLDN4, FOSB, PMM2, LYSMD3, IGFBP3, TRIB1, FNIP1, RAD23B, PGM3, ZNF638, MPZL3, SF3B1, UBN2, KDELR1, HELZ

Decreased expression (100):
- EPSTI1 (epithelial stromal interaction 1)
- TPT1 (tumor protein, translationally-controlled 1)
- STAT1 (signal transducer and activator of transcription 1)
- GMDS (GDP-mannose 4,6-dehydratase)
- PARP14 (poly(ADP-ribose) polymerase family member 14)
- CHST11 (carbohydrate sulfotransferase 11)
- ARHGAP26 (Rho GTPase activating protein 26)
- BTBD9 (BTB domain containing 9)
- ZMYND8 (zinc finger MYND-type containing 8)
- RUNX1 (RUNX family transcription factor 1)
- STS (steroid sulfatase)
- GAPDH (glyceraldehyde-3-phosphate dehydrogenase)
- HLA-B (major histocompatibility complex, class I, B)
- GCLC (glutamate-cysteine ligase catalytic subunit)
- XAF1 (XIAP associated factor 1)
- PARP4 (poly(ADP-ribose) polymerase family member 4)
- PRKCA (protein kinase C alpha)
- RNF213 (ring finger protein 213)
- LCN2 (lipocalin 2)
- LPP (LIM domain containing preferred translocation partner in lipoma)
- LYZ (lysozyme)
- TRIO (trio Rho guanine nucleotide exchange factor)
- MX1 (MX dynamin like GTPase 1)
- RIGI (RNA sensor RIG-I)
- EGLN3 (egl-9 family hypoxia inducible factor 3)
- PAN3 (poly(A) specific ribonuclease subunit PAN3)
- AGAP1 (ArfGAP with GTPase domain, ankyrin repeat and PH domain 1)
- SNTB1 (syntrophin beta 1)
- RABGAP1L (RAB GTPase activating protein 1 like)
- EIF2AK2 (eukaryotic translation initiation factor 2 alpha kinase 2)
- MSI2 (musashi RNA binding protein 2)
- ANKRD10 (ankyrin repeat domain 10)
- NCKAP5 (NCK associated protein 5)
- C6orf132 (chromosome 6 open reading frame 132)
- DDX60 (DExD/H-box helicase 60)
- EXT1 (exostosin glycosyltransferase 1)
- RAD51B (RAD51 paralog B)
- SAMD12 (sterile alpha motif domain containing 12)
- MX2 (MX dynamin like GTPase 2)
- NPSR1 (neuropeptide S receptor 1)
- EPHB2 (EPH receptor B2)
- SP100 (SP100 nuclear body protein)
- SLC12A2 (solute carrier family 12 member 2)
- PHF3 (PHD finger protein 3)
- ITGA6 (integrin subunit alpha 6)
- HSPA5 (heat shock protein family A (Hsp70) member 5)
- PATJ (PATJ crumbs cell polarity complex component)
- MAP3K5 (mitogen-activated protein kinase kinase kinase 5)
- FNDC3B (fibronectin type III domain containing 3B)
- PLSCR1 (phospholipid scramblase 1)
- DDX60L (DExD/H-box 60 like)
- ATP11A (ATPase phospholipid transporting 11A)
- IFIT3 (interferon induced protein with tetratricopeptide repeats 3)
- SSH2 (slingshot protein phosphatase 2)
- NF1 (neurofibromin 1)
- SPATA13 (spermatogenesis associated 13)
- TXNRD1 (thioredoxin reductase 1)
- NR6A1 (nuclear receptor subfamily 6 group A member 1)
- PTK2 (protein tyrosine kinase 2)
- SPATS2L (spermatogenesis associated serine rich 2 like)
- IGF1R (insulin like growth factor 1 receptor)
- TRERF1 (transcriptional regulating factor 1)
- MAML2 (mastermind like transcriptional coactivator 2)
- ETV6 (ETS variant transcription factor 6)
- LRBA (LPS responsive beige-like anchor protein)
- VCL (vinculin)
- PTGR1 (prostaglandin reductase 1)
- PERP (p53 apoptosis effector related to PMP22)
- PDE4D (phosphodiesterase 4D)
- ATXN1 (ataxin 1)
- NAALADL2 (N-acetylated alpha-linked acidic dipeptidase like 2)
- MAP7 (microtubule associated protein 7)
- SQSTM1 (sequestosome 1)
- SPIDR (scaffold protein involved in DNA repair)
- TSHZ2 (teashirt zinc finger homeobox 2)
- DDX17 (DEAD-box helicase 17)
- MEIS2 (Meis homeobox 2)
- ZNFX1 (zinc finger NFX1-type containing 1)
- FMN1 (formin 1)
- ZBTB20 (zinc finger and BTB domain containing 20)
- ASPH (aspartate beta-hydroxylase)
- XRN1 (5'-3' exoribonuclease 1)
- SYNE2 (spectrin repeat containing nuclear envelope protein 2)
- ANXA4 (annexin A4)
- HCN1 (hyperpolarization activated cyclic nucleotide gated potassium channel 1)
- ARFGEF2 (ARF guanine nucleotide exchange factor 2)
- ABCA1 (ATP binding cassette subfamily A member 1)
- SCD (stearoyl-CoA desaturase)
- FHIT (fragile histidine triad diadenosine triphosphatase)
- FOXP1 (forkhead box P1)
- CLYBL (citramalyl-CoA lyase)
- SMYD3 (SET and MYND domain containing 3)
- PCED1B (PC-esterase domain containing 1B)
- NT5C3A (5'-nucleotidase, cytosolic IIIA)
- KPNB1 (karyopherin subunit beta 1)
- MECOM (MDS1 and EVI1 complex locus)
- IFI6 (interferon alpha inducible protein 6)
- NCOA7 (nuclear receptor coactivator 7)
- RNF43 (ring finger protein 43)
- DDX5 (DEAD-box helicase 5)

Set: Osimertinib (mesylate)_COLO 205
Osimertinib (mesylate) perturbation in COLO 205 cell line (Tahoe Therapeutics)
